doxycycline mus musculus gpl2872 gse33875 chdir
Mus musculus, Enrichr library Drug Perturbations from GEO 2014

Study: GSE33875
Set type: genes differentially expressed after treatment with a drug or compound
Resource: http://www.ncbi.nlm.nih.gov/geo/

Up-regulated or higher (1250):
Robo1, Kif3b, Szrd1, Fundc2, Clmp, Rgs2, Gpc3, Haus4, Usp2, Tnfrsf10b, Myl7, Npepps, Dtwd2, Rtl6, Klhl23, Arap1, Lss, RPL32P3, Sdhaf2, Klf15, OS01G0915600, KIAA0409, Senp6, Serpinb6b, Gga1,
Cfap184, Hivep1, Ppp6r3, Trim44, Enah, Map3k7, Cinp, Lbh, CG8735, Traf3ip3, LP_2038, OS02G0705100, Fabp4, AW551984, Plxna1, Prpf40a, Fryl, Robo2, Snd1, Prkaa2, Atp10a, Akt1, Ankfy1, Plxna2, Arhgap35,
HCG_2045437, Gpr132, Col5a2, LP_1766, Tmem68, Kif16b, Togaram1, Neurl1a, Adamts2, Hacl2, Ppp1r13l, Slc5a2, Pnliprp1, Atf5, Zbtb48, Ndufa2, Kcnh4, Gins1, Prelid3a, Stn1, Or52n2b, Eif2b1, Thumpd2, Rpl3l, Nol11,
Naa15, OR7D4, Lzts2, Lztfl1, Hspa14, Aftph, Nedd4, Or10u3, Rgs1, Ppp2r3c, Camsap1, Dhrs1, Aldh6a1, Il2rg, Acox2, Cdc45, Myo10, Ergic2, LOC253039, Ufl1, Ppm1l, Col27a1, LOC257396, Ap2a2, Lrrc1,
Ube2w, Pgs1, Arhgap5, Pdia4, Adra2c, Ca7, Golga5, LP_2246, UBIF, Usp32, Smn1, Cnp, Qrsl1, Hif3a, Alg10, Clec4e, Atp1b2, Ahr, Ccdc81, Il1rl1, Polr3b, Dpt, Dstyk, Afdn, Vamp4,
Glrx, Il1b, Clip1, Sppl3, LOC145757, Ralb, RGD1305089, Bpnt1, H4c2, Katna1, Dusp1, Alb, Nbas, Slc25a37, Tex47, 1700025H01Rik, D330025C20Rik, Cntn5, Tpp1, Ppia, Spred2, AN8704.2, Stk39, Sec22a, Arhgef6,
Zmiz2, Hsp90b1, Fbxw14, Pop1, C87499, Stk32c, Aatf, Pde1a, C22ORF39, Hsf4, Gpx5, Prl8a8, Ltbp2, Gap43, Slc25a12, Tada2a, Prdx6b, Gnl1, Hoxd13, 4732460I02Rik, Hyou1, GOL, Sp1, Ddx54, Palld,
Mettl6, Rpl7a, Fyb2, FEM1B_PREDICTED, Map2k4, Trim37, Thap3, Dennd6b, Elf2, Ndufa3, Polh, Ttc28, Vti1a, Dcaf10, Krt8, Entpd5, Dph1, Ldlrap1, FAM153A, Or8k40, Or8g55, Rell1, Or8b44, YPEA, Cops4,
Fbxo9, Adora3, Slc5a12, Spp1, Topors, Nr4a3, Tgs1, Plekhb2, Smc3, LOC100043089, Pdcd6, 4930500G05Rik, Dhps, Igdcc3, Arv1, SLL1946, LP_0946, C14ORF182, Dynlrb2, Rpl35, Bnip1, Trip4, Vmn1r14, Pemt, Camkk2,
RPS10-NUDT3, Kif17, D130076G13Rik, Mvp, Notch3, Aars2, Paip2b, Gsdma2, Tnfsf9, E130308A19Rik, Npc2, Sdhc, Samd8, Mtch1, Hp1bp3, Nes, Rag1, Chd7, Trmt10c, Ints11, Smarcal1, Dlk2, Dchs1, Kcnj16, Muc3a,
ZNF107, Rab11fip5, Nfe2, Tmed2, Trappc10, Entpd1, Kcnh3, ZNF160, Snrpa1, FLJ10769, Spaca1, Cenpf, Aipl1, Traf3ip2os1, Stx17, Ghitm, Mrpl16, Tmt1b, Spire1, Thbs4, Smc4, Ogt, Cab39, Dnajc19, C14ORF178,
Ipp, Gata2, Mospd3, Pde3b, Ido1, RGD1559552_PREDICTED, Caskin2, REPLICASE, Csnk1a1, Adra1b, Satb2, Adora2b, Lck, Rpap3, CG6459, Smim22, Prkacb, Hypk, Ece1, Cog2, Kcnab2, Tbl3, CAH, Spag4, Mrm2,
Plin3, Myh2, Npffr2, Cbll1, Fcer1g, FMRF, Ngdn, Slc24a1, 7630403G23Rik, Srsf11, Ppp4c, Chchd5, Zfp593, Scfd1, Rogdi, Hsd17b12, Gorasp2, Syncrip, Slc38a1, Rab36, Stom, Wdr41, Glis2, Prodh2, Coq4,
Akr1b1, Dlx2, AROD1, Ptchd1, Zfp358, Inpp5d, Tmem164, Hadh, Phlda1, Ints1, Zfyve9, Slc16a13, Fntb, 4930551I23Rik, Nceh1, Srp54c, Arnt2, Plekha5, OR2M4, Uxs1, Ly6g5b, Wdr7, LOC441124, IAAA, 4933411O13Rik,
Gal, Meis1, Krt81, Clic3, Ezh2, Urod, Ddx42, Gpam, Pkd1, Ptpdc1, L2hgdh, Sft2d1, RHO2, Gm9747, CGMMVGP1, Rrad, Cep15, Prdm11, POM121L9P, Foxj1, Phf23, Gabbr1, C1ql1, Cryl1, Ier2,
ZNF257, Fasl, Fxyd6, Cdk12, Hecw1, Zfyve19, RPT3, Ubqln1, Slc27a3, Mettl16, Ids, Tmem131, Phkb, Msr1, 4833420G17Rik, Plcd1, Ube2l3, Rpl6, Ctsz, OS07G0485600, Tfrc, Fgd6, Prr13, Bscl2, 6030446M11Rik,
Sun1, Rb1, Cxcr2, Grik1, Ada, FLJ45530, Ctsj, Vmn1r38, Nfatc2ip, Acaa1a, Mapkapk3, Kit, Dph7, Itgax, Btbd7, Puf60, LOC643358, Ubr3, Itih3, Csad, Psme3ip1, Sh3pxd2a, Col3a1, Rnf145, Cnep1r1,
Pif1, THVGP1, Wdr74, Fcrl1, Ralbp1, Wdr11, Cox7a2, Acss2, Taf8, Chst14, Znrf2, 4733401A01Rik, PROS, Pklr, Grina, Ripor3, Lrfn3, Eif5, Itga5, Rwdd1, Zdhhc4, Pnp, Nfatc4, Crnkl1, Ddx18,
H3f3a, Nell1, Cd36, Scarb1, Arhgap11a, Ccdc60, Calm1, H2ac25, Gpr137, Slc35a3, Gja1, Uck1, Mad2l1bp, Speg, Phgdh, Foxe1, Slc6a7, Fitm2, Or5t18, Shroom3, Rgn, Rpl18a, LOC153277, Cdk2ap2, Mpp7, Has1,
Cd200, UST6, Nipal3, Klhl2, Larp1, Or5b24, C18ORF21, Ednrb, Gsdme, Cenpl, Hoxc10, Atp6v0b, Elf4, Kpnb1, DLX6-AS1, Trav3-3, Clca1, Pdcl2, Hnrnpab, Fcna, Xkr6, Tfpi, Ankrd28, Cyp1a1, Psmg2,
ZNF432, Tob2, NOX6, Tmem70, OLR507, Coq5, Pou6f1, Dusp11, Sec23a, Pdk3, Hcrtr1, Xirp2, Rorc, Abl2, Zbtb9, Maf1, Bmp2k, Cr2, Pard3b, Ncam1, Ube2g2, Vgll3, GAGE1, Pi4ka, Cdh1,
Lrrc4c, Serpinb10, Zfp85, C130006E23, Mcts2, Cggbp1, Ppp1r16a, Xbp1, Kidins220, Tcp1, LOC100506990, Trp73, Mapk8, Cirbp, Creg1, Or1j10, LOC56756, Bicc1, Ttyh1, Prkca, C6ORF48, Vipas39, Znhit3, OS04G0219000, Rdh10,
Igh-V10, LOC51136, Mapk14, Xrn1, CXORF22, AQP10, LCE2B, Tspan15, CG7837, Lhcgr, Wdr20, Prss52, LOC341912, Lpar5, D3Ertd751e, Rlbp1, Ncam2, Eif2a, PSG11, 1600014C23Rik, Prpf18, Abcb6, Atm, Hacd3, Hdac10,
Brk1, Pja2, Mmp16, GLYATL2, Rpusd2, Medag, LOC433461, Pcdhga2, CA5BP1, Flywch1, Sdf2l1, Fgf7, Creb3, OS12G0582900, Hsp90ab1, Rragd, Chac2, Mtmr2, PRKXP1, Krtap2-4, Fgr, Dynlt3, Hira, Tor1aip2, Fiz1,
RGD1560203, Cep250, Fam174b, C10ORF56, C11ORF48, Adrb2, V2, CG14110, Idi1, Polr2g, Fam13b, Cry1, Fam184a, Alas2, Adamts1, BC020535, Prkaca, Itgb1, KIAA1217, Heatr1, Ssbp4, Hspa5, G530011O06Rik, HLA-DQB2, Rab9,
D130043K22Rik, CG13130, Ahdc1, Gripap1, Cytip, Cyth1, Oit3, Samd5, Faim, D930043O14Rik, Gipc1, Secisbp2l, Nsmaf, Arhgap12, Ddx3x, ZSCAN4, Prss45, Ifi209, BC017612, Obscn, B3galt2, Nudt14, OS09G0267600, Ptchd3, Nub1, RPSAP52,
LOC100508120, Epha5, Zfp410, Them5, Stat1, Tspan5, Tm6sf1, Lrig3, Zmynd8, Sprr1b, Sgk2, Nr1i3, Thpo, Trio, Akap10, Fes, Cnot6, Cs, Gramd2b, LP_0339, Pdgfra, Acad9, Arsj, PDUJ, Fbxo11,
Usp47, Tmprss2, Hnf1a, Zng1, OS02G0258300, Ide, Ppp4r3b, Plac8, ZNF80, Mfap3, Sema3c, Lrrc57, C1ql3, Gpr20, Plau, Axin2, Gm15567, Srsf10, Col1a2, Cyb561, AN9339.2, Serinc1, Tgfbr3, Atp1a3, Nrip1,
Cdh26, Spg7, Tlcd3a, Rhoj, Ust, Sirt1, Tmem86a, Tm9sf4, Vopp1, Casp9, 2610002J23Rik, Slc35e3, Hpn, 8030488J09RIK, Rwdd4a, Sbf2, Rttn, Rad18, Enox2, Slain2, 4833439L19Rik, Emx2, Sf3a3, Anxa6, OS01G0692700,
CG10912, Htr1b, Lgals8, Pgk2, Mreg, B3gnt7, Tjp1, Tst, Ankrd52, Adamts7, Anxa13, Sugt1, Dnah5, Pcdh9, Atp6v1c1, Ccnyl1, Tdrd3, Tspan1, Il17rc, HLA-DQA1, Wwox, Fam110a, AU017455, St8sia1, Pigt,
Stag3, Mycn, Rbm5, ANKRD36BP2, Sema4a, Ostc, AY036118, OS05G0567500, Prnp, SERF1A, Nipsnap3a, Suclg2, 4933409K07Rik, Rnase2b, Pcdhb18, Ndrg4, Gm10759, Qsox1, OS03G0129900, Ifng, Serp1, Trpm4, CYSB, Aldoa, Ttbk1,
Chrac1, Ccdc30, Cnot1, Ano5, Smyd1, Smu1, Thap1, Atp6v1c2, Ccdc182, Apoe, Fyttd1, Pgghg, LP_0452, Gm12472, ZNF449, Pla2g12b, Hoxb7, Vcan, Tspan2, Map2k7, Rnd3, Eid1, Trim66, Rgs8, Ate1,
OS02G0115900, Xylt2, Dtnb, Zscan29, Sned1, LOC100129312, Defa5, Irs1, Cav2, Mapk7, Ctxn1, 2210016L21Rik, Rfx3, Hgd, Mapre3, Gga3, Taf1, Rnf220, Mfhas1, Tmc7, Slc38a3, Gmeb2, Pgm3, Rest, Cic,
Ttc9c, Hook1, Ext2, Prdm16, HLA-DRB3, Plekhf1, Msrb1, Or51h1, Smim14, Sh3kbp1, Akr1cl, Gfpt1, 2310047K21Rik, Crtam, Cul5, Rpl4, Atp6v1b1, C3ORF27, Atl3, Sub1, Ppfia4, Zfp395, Rpn1, Usf1, Fpr1,
Or6c217, Tm9sf1, Ddi2, Commd9, Smim24, Stam2, Col8a1, Cacnb1, Opalin, Trpa1, Cldn4, C14ORF132, Ipo8, Cdk10, Fbxo41, Cul4b, Nmi, Bdh1, 1700011D18Rik, Pla2g6, Gtf2ird2, Kcnmb2, Aknad1, Atp5mc3, Krtap1-5,
Ilrun, Me2, Mapk1ip1l, Casp3, Dedd, Lats2, Maf, Necab1, Nufip2, Lef1, Kctd2, Pyy, Pdilt, Sacs, Or2g1, Or3a1b, C12ORF51, Acsbg1, Wipi2, Podxl, H6pd, Lyar, CSW, Vdac3, Polrmt,
D8Ertd738e, LOC730176, Ncaph2, Ets1, Ankrd50, Brs3, CG5476, LOC544905, OLR490, Rap1b, Mmp7, Rac1, Snrnp25, Pfkfb4, Zfp267, Crybg2, Igh-V7183, YBBN, Ccndbp1, Alkbh5, Errfi1, Mcph1, Irgc, Plcg2, Znrd2,
Snrnp35, Hpse, Synm, Acox1, Trpm3, Naip3, Rgs7, 5430427N15Rik, SFTPA2, Aym1, Virma, Cpsf3, Gmeb1, Pald1, Il4, Prox1, 1700052K11Rik, Gmip, Uqcrb, OS11G0169400, Lrrfip1, Slit2, ADSS, Surf2, Park7,
LP_2528, Tdp2, Naaa, Adgre4, Sipa1l3, Rbm19, Bub1b, Hpse2, Ifit1bl1, Emid1, Calcoco1, Golga1, Ugdh, ZNF313, Slc11a2, 1110004F10Rik, Calb1, Hipk2, Ptgdr2, Mybbp1a, Gfra1, LENG4, Comtd1, Rhoq, Taok1,
Cmtm7, Stip1, Adgra3, Cab39l, CG4287, OLR1545, TRMD, Lce3d, Cacna2d4, STH, Cdk20, C10ORF46, BF642829, Snx11, Hfe, Adamts10, Hadhb, Or8u9, Tmod3, Herc6, Mbd3, CEACAM8, Lrmda, Atl2, Rab7b,
Cckar, Abcd3, Tmem106c, Setd1b, F3, Cnot2, S100a10, GUCA1C, Kif15, Ifi27, Eea1, Rbpj, Bnc2, Far1, Rnf19a, Ddx56, Scara5, Hmcn1, Pik3ca, Nudt4, Snrpd1, OS02G0682200, OS04G0224600, Bcl2l11, Zfp512b,
Slc6a14, Rnd2, Baat, MGL1, Naca, Scn9a, Rab27a, Mucl3, Eps8l3, Sri, Glud1, Kcne4, Gm2a, Adcy7, LOC401152, Sh3glb1, Igbp1, Psca, Srp9, H2bl1, Atp5pd, Fosb, Rufy3, Mon1a, Phldb1,
ZNF517, Cebpa, Cxcl14, Pum2, FLJ34503, Myo5a, Tsc22d3, Hsf2, Lrrc2, Kmt5c, Adsl, Ccnl1, Pkia, C1d, Fgf18, OS05G0147400, Unc45a, Kmt5b, SLR1048, Prokr2, Trem2, Dmd, Alox5, Dmtf1, RGD1564300,
Dusp12, Tradd, Zfp1, Ephb6, Ikzf2, Thumpd1, Bmpr1a, V1, OS08G0547300, Rars1, Klrg2, Rmi1, Rhox4e, Or8k24, OTTMUSG00000015160, Cytl1, Zfy2, Mb, Rcc1l, Eef2, Hsf1, Klhl9, Dnajb12, CYP2B3, Fam78a,
Clec4d, Tnfrsf8, Shmt1, Ercc6l2, Ascc1, Krtcap2, Ubn2, Msx1, Ptprs, D330022A01RIK, Phpt1, C87436, Gnas, Mme, Dync1li2, Tm2d1, Hpd, Otub2, Trpm2, Fcer1a, Cstf2t, Pcdhb20, Pnisr, OLR1057, Slc12a8,
LOC689226, Hes5, Phka1, Smarca4, Ferry3, BC031781, Adam20, Fyb1, CXORF36, D230044P21Rik, Cd9, AN0676.2, Itsn1, Tbc1d10b, Supt20, Capn9, TNFRSF10C, Zc3h13, Mctp1, Alx4, Gpr143, Vps18, Otx2, Nr2c2ap, Rab35,
Cav1, Rsph3a, Adamtsl3, Tubg2, Tiam2, Rnf10, Tnfrsf1a, Bcap29, Atp5me, Lce1h, Thra, Madd, Creg2, Mcoln1, Scrib, Ivd, Ablim1, Cog1, Otulin, Fzd6, Txlna, Vmn1r74, Clec4a2, Emcn, Ppp1r35,
Prr5, AI450326, Rtel1, MAPT-AS1, OS09G0535500, Pole, Arid3a, Naa38, Odf1, Taar2, Cbln2, Foxn1, Cln6, ZNF184, HCG_2042202, Igf1, Tmem120a, Ccnb2, OS06G0627500, Serpinb9e, Matr3, Lynx1, Tle5, Adgrg3, Cst7,
Utp14a, Nfu1, BC024137, Carmil1, Pold2, LOC100862396, Rpl39l, Ccnc, Phf5a, FAM7A3, Rhoa, Adora1, Eeig1, Atxn7l1, LOC440149, Atp8a2, Prkar1a, Defb6, Mapk8ip3, Scrt2, Rps15a, Ripk4, 2510039O18Rik, Dyrk1a, Usp25,
Cnr1, Odf2l, 2410005O16RIK, Stxbp1, Abcc10, Pmf1, Gns, Il1r2, Celf1, LOC644192, Wdr35, Catsper2, Htra1, AU015601, Cblif, TIGD7, Cog3, Rpl10, H2ac12, Hoxa7, 4930563F08Rik, Rpl14, Ccdc88a
